# Ornidazole_SNU-1

Organism: Homo sapiens
Source: Harmonizome dataset Tahoe Therapeutics Tahoe 100M Perturbation Atlas
Set type: drug perturbation
Association: gene-drug perturbation associations by differential expression of gene following drug perturbation
Measurement: gene expression by RNA-seq

Ornidazole perturbation in SNU-1 cell line (Tahoe Therapeutics)

Increased expression (100):
- ZNF292 (zinc finger protein 292)
- ADAM10 (ADAM metallopeptidase domain 10)
- GBE1 (1,4-alpha-glucan branching enzyme 1)
- EML4 (EMAP like 4)
- SOX6 (SRY-box transcription factor 6)
- PRELID2 (PRELI domain containing 2)
- ANKRD12 (ankyrin repeat domain 12)
- DLG1 (discs large MAGUK scaffold protein 1)
- ERO1A (endoplasmic reticulum oxidoreductase 1 alpha)
- SBF2 (SET binding factor 2)
- RBPJ (recombination signal binding protein for immunoglobulin kappa J region)
- NFAT5 (nuclear factor of activated T cells 5)
- DSCAM (DS cell adhesion molecule)
- HSP90B1 (heat shock protein 90 beta family member 1)
- CACNB4 (calcium voltage-gated channel auxiliary subunit beta 4)
- TMEM65 (transmembrane protein 65)
- P4HA1 (prolyl 4-hydroxylase subunit alpha 1)
- CENPF (centromere protein F)
- KMT2E (lysine methyltransferase 2E (inactive))
- NAMPT (nicotinamide phosphoribosyltransferase)
- RBMS3 (RNA binding motif single stranded interacting protein 3)
- TOP2A (DNA topoisomerase II alpha)
- GOLGA4 (golgin A4)
- TXNIP (thioredoxin interacting protein)
- HELZ (helicase with zinc finger)
- FNDC3B (fibronectin type III domain containing 3B)
- ECT2 (epithelial cell transforming 2)
- EVI5 (ecotropic viral integration site 5)
- XPO1 (exportin 1)
- KDM4C (lysine demethylase 4C)
- FAM13A (family with sequence similarity 13 member A)
- PHIP (PHIP subunit of CUL4-Ring ligase complex)
- NAV2 (neuron navigator 2)
- UBA6 (ubiquitin like modifier activating enzyme 6)
- UBR5 (ubiquitin protein ligase E3 component n-recognin 5)
- MLLT10 (MLLT10 histone lysine methyltransferase DOT1L cofactor)
- TJP1 (tight junction protein 1)
- RPL3 (ribosomal protein L3)
- BIRC6 (baculoviral IAP repeat containing 6)
- CAMTA1 (calmodulin binding transcription activator 1)
- MINDY2 (MINDY lysine 48 deubiquitinase 2)
- ADAM9 (ADAM metallopeptidase domain 9)
- ZMYM2 (zinc finger MYM-type containing 2)
- GSK3B (glycogen synthase kinase 3 beta)
- NCKAP1 (NCK associated protein 1)
- BNIP3L (BCL2 interacting protein 3 like)
- NBAS (NBAS subunit of NRZ tethering complex)
- HIVEP2 (HIVEP zinc finger 2)
- SLMAP (sarcolemma associated protein)
- CITED2 (Cbp/p300 interacting transactivator with ED-rich tail 2)
- NUP58 (nucleoporin 58)
- RALGAPA2 (Ral GTPase activating protein catalytic subunit alpha 2)
- PNISR (PNN interacting serine and arginine rich protein)
- BRWD1 (bromodomain and WD repeat domain containing 1)
- ZCCHC7 (zinc finger CCHC-type containing 7)
- SMYD3 (SET and MYND domain containing 3)
- IMMP2L (inner mitochondrial membrane peptidase subunit 2)
- RAB1A (RAB1A, member RAS oncogene family)
- KIF13A (kinesin family member 13A)
- B2M (beta-2-microglobulin)
- MXI1 (MAX interactor 1, dimerization protein)
- PGK1 (phosphoglycerate kinase 1)
- CD47 (CD47 molecule)
- TFG (trafficking from ER to golgi regulator)
- HSP90AA1 (heat shock protein 90 alpha family class A member 1)
- FHIT (fragile histidine triad diadenosine triphosphatase)
- LPP (LIM domain containing preferred translocation partner in lipoma)
- DENND4A (DENN domain containing 4A)
- MBNL2 (muscleblind like splicing regulator 2)
- HDAC9 (histone deacetylase 9)
- INSIG2 (insulin induced gene 2)
- SRP54 (signal recognition particle 54)
- EFNA5 (ephrin A5)
- BNIP3 (BCL2 interacting protein 3)
- TPD52 (tumor protein D52)
- MAP3K2 (mitogen-activated protein kinase kinase kinase 2)
- AGAP1 (ArfGAP with GTPase domain, ankyrin repeat and PH domain 1)
- CNOT6L (CCR4-NOT transcription complex subunit 6 like)
- AKAP9 (A-kinase anchoring protein 9)
- FNIP1 (folliculin interacting protein 1)
- RPS8 (ribosomal protein S8)
- MGAT5 (alpha-1,6-mannosylglycoprotein 6-beta-N-acetylglucosaminyltransferase)
- ARID4B (AT-rich interaction domain 4B)
- FLNB (filamin B)
- TNRC6B (trinucleotide repeat containing adaptor 6B)
- SMC3 (structural maintenance of chromosomes 3)
- YEATS2 (YEATS domain containing 2)
- GNPDA1 (glucosamine-6-phosphate deaminase 1)
- RPL4 (ribosomal protein L4)
- CDC73 (cell division cycle 73)
- PDS5B (PDS5 cohesin associated factor B)
- PCCA (propionyl-CoA carboxylase subunit alpha)
- PPP2R2A (protein phosphatase 2 regulatory subunit Balpha)
- RAB6A (RAB6A, member RAS oncogene family)
- HILPDA (hypoxia inducible lipid droplet associated)
- GLS2 (glutaminase 2)
- RLF (RLF zinc finger)
- RNF145 (ring finger protein 145)
- COPA (coat protein complex I subunit alpha)
- KDM3A (lysine demethylase 3A)

Decreased expression (100):
EEF2 AHNAK LOC112694756 HSPA5 CPED1 EGFR FOXP1 CCND1 BMP10 HDLBP SCD SLC7A11 RPS6 STAT1 PARP14 TXNRD1 IARS1 EIF2S2 ENOX1 RIGI GLI3 SP100 SLC7A1 RPL35A CYB5B
MTHFD1L ASNS TAF1D TACC2 PDE4D ZFAND3 CD55 GLI2 PDE7B NT5C2 CARS1 DOCK3 NFE2L2 TBL1X ANKRD11 FKBP10 FBLN2 HLA-B ZNFX1 WARS1 FER1L6 ARF1 ALDH1A2 SPRY4 ARHGAP25
ZC3HAV1 HLA-C MLIP LARP1 ZMYND8 ANK2 RRAS2 DHFR GDI2 MTAP GALNT5 PRDM16 HERC6 GANAB KLF6 EXT1 IFI16 YARS1 TARS1 GCLM HLA-E MYC COMMD10 SLC9A1 CRPPA
PARVA TEAD1 BICD1 PWWP2A FHAD1 PLSCR1 FASN EIF1 PRG2 VTI1A ZNF438 S100A6 UBR3 IRS1 RHOB GNL3L CCT4 CLIC4 ENTPD6 PLXNA1 ONECUT2 POTEF SLC1A3 PATJ NARS1
